# LJP005 A549 24H-PF-477736-10

Organism: Homo sapiens
Source: Enrichr library LINCS L1000 Chem Pert
Set type: genes differentially expressed after treatment with a drug or compound
Resource: https://clue.io/

Up-regulated or higher (82):
ABCC3, ABCG1, ALDOC, AMIGO2, AREG, ATF3, ATP6AP1, CDKN1A, COL4A5, CSTA, CXADR, DDB2, DSP, DUSP1, DUSP6, FAS, FDXR, FLNA, FOSB, GAA, GADD45A, GJA1, GOLGA8B, GSDME, GSTM3,
H2AC6, H2BC12, H2BC5, HIPK1, INPP1, INSM1, ISG20, ITGA3, KCNMA1, KCNN4, KRT18, KRT8, KYNU, LDLR, LDOC1, MDM2, MICALL1, MSMO1, MX2, MXI1, NPTX2, NR4A2, NUPR1, ORAI3, PEG3,
PMAIP1, PNRC1, PRNP, RBKS, RFX5, S100A2, SAT1, SCD, SCPEP1, SESN1, SFN, SKIC2, SLC67A1, SLC7A7, SPATA20, SPINT2, TBX3, TIPARP, TM4SF1, TNFRSF10B, TOB1, TP53I3, TRIB3, TRIM22, TSC22D3,
TSPYL2, TUSC3, UFM1, ZMAT3, ZNF331, ZNF91, ZSCAN18

Down-regulated or lower (144):
- ORC6 (origin recognition complex subunit 6)
- SRI (sorcin)
- BUB1 (BUB1 mitotic checkpoint serine/threonine kinase)
- SHCBP1 (SHC binding and spindle associated 1)
- MCAM (melanoma cell adhesion molecule)
- CENPA (centromere protein A)
- RFC5 (replication factor C subunit 5)
- SMC2 (structural maintenance of chromosomes 2)
- FABP5 (fatty acid binding protein 5)
- FANCI (FA complementation group I)
- SUV39H1 (SUV39H1 histone lysine methyltransferase)
- MCM7 (minichromosome maintenance complex component 7)
- MKI67 (marker of proliferation Ki-67)
- NSD2 (nuclear receptor binding SET domain protein 2)
- SPARCL1 (SPARC like 1)
- LMNB1 (lamin B1)
- COL3A1 (collagen type III alpha 1 chain)
- NCAPH (non-SMC condensin I complex subunit H)
- GATM (glycine amidinotransferase)
- DBF4 (DBF4-CDC7 kinase regulatory subunit)
- CENPN (centromere protein N)
- NIBAN1 (niban apoptosis regulator 1)
- GINS3 (GINS complex subunit 3)
- YKT6 (YKT6 vesicular SNARE protein)
- DUT (deoxyuridine triphosphatase)
- WDHD1 (WD repeat and HMG-box DNA binding protein 1)
- ARHGDIB (Rho GDP dissociation inhibitor beta)
- NCAPG2 (non-SMC condensin II complex subunit G2)
- NLRP2 (NLR family pyrin domain containing 2)
- CDK2 (cyclin dependent kinase 2)
- NR2F2 (nuclear receptor subfamily 2 group F member 2)
- KIF15 (kinesin family member 15)
- MATN2 (matrilin 2)
- PLK4 (polo like kinase 4)
- PBK (PDZ binding kinase)
- MAD2L1 (mitotic arrest deficient 2 like 1)
- KIF18A (kinesin family member 18A)
- TFDP1 (transcription factor Dp-1)
- DHFR (dihydrofolate reductase)
- E2F8 (E2F transcription factor 8)
- RFC4 (replication factor C subunit 4)
- CHL1 (cell adhesion molecule L1 like)
- UBE2C (ubiquitin conjugating enzyme E2 C)
- S100P (S100 calcium binding protein P)
- TRIP13 (thyroid hormone receptor interactor 13)
- KIF14 (kinesin family member 14)
- CDC25A (cell division cycle 25A)
- RFC3 (replication factor C subunit 3)
- RFC2 (replication factor C subunit 2)
- CDCA3 (cell division cycle associated 3)
- MCM10 (minichromosome maintenance 10 replication initiation factor)
- CDT1 (chromatin licensing and DNA replication factor 1)
- FABP7 (fatty acid binding protein 7)
- NR2F6 (nuclear receptor subfamily 2 group F member 6)
- VRK1 (VRK serine/threonine kinase 1)
- INPP4B (inositol polyphosphate-4-phosphatase type II B)
- COL6A3 (collagen type VI alpha 3 chain)
- ZWINT (ZW10 interacting kinetochore protein)
- TMPO (thymopoietin)
- EXO1 (exonuclease 1)
- TK1 (thymidine kinase 1)
- DLGAP5 (DLG associated protein 5)
- NDC80 (NDC80 kinetochore complex component)
- ADAM19 (ADAM metallopeptidase domain 19)
- HSPA2 (heat shock protein family A (Hsp70) member 2)
- OIP5 (Opa interacting protein 5)
- LTF (lactotransferrin)
- ASF1B (anti-silencing function 1B histone chaperone)
- FBXO5 (F-box protein 5)
- BLM (BLM RecQ like helicase)
- CCNE2 (cyclin E2)
- HJURP (Holliday junction recognition protein)
- COL1A2 (collagen type I alpha 2 chain)
- CHEK1 (checkpoint kinase 1)
- MCM3 (minichromosome maintenance complex component 3)
- FGFR3 (fibroblast growth factor receptor 3)
- STIL (STIL centriolar assembly protein)
- CCL2 (C-C motif chemokine ligand 2)
- LAMA4 (laminin subunit alpha 4)
- HLA-DQA1 (major histocompatibility complex, class II, DQ alpha 1)
- CDH3 (cadherin 3)
- HMMR (hyaluronan mediated motility receptor)
- HLA-DQB1 (major histocompatibility complex, class II, DQ beta 1)
- CENPU (centromere protein U)
- MCM4 (minichromosome maintenance complex component 4)
- CENPE (centromere protein E)
- RRM2 (ribonucleotide reductase regulatory subunit M2)
- MGP (matrix Gla protein)
- NT5DC2 (5'-nucleotidase domain containing 2)
- SPC25 (SPC25 component of NDC80 kinetochore complex)
- FBLN5 (fibulin 5)
- NCAPG (non-SMC condensin I complex subunit G)
- HMGB2 (high mobility group box 2)
- LEF1 (lymphoid enhancer binding factor 1)
- ASPM (assembly factor for spindle microtubules)
- USP1 (ubiquitin specific peptidase 1)
- MCM6 (minichromosome maintenance complex component 6)
- RAD51 (RAD51 recombinase)
- MCM2 (minichromosome maintenance complex component 2)
- LAMP5 (lysosome associated membrane protein 5)
- TAGLN (transgelin)
- KIF11 (kinesin family member 11)
- FEN1 (flap structure-specific endonuclease 1)
- CDC6 (cell division cycle 6)
- DSCC1 (DNA replication and sister chromatid cohesion 1)
- ACD (ACD shelterin complex subunit and telomerase recruitment factor)
- AURKB (aurora kinase B)
- GINS2 (GINS complex subunit 2)
- BRCA1 (BRCA1 DNA repair associated)
- STMN1 (stathmin 1)
- SERPINA3 (serpin family A member 3)
- BRIP1 (BRCA1 interacting DNA helicase 1)
- ATAD2 (ATPase family AAA domain containing 2)
- MCM5 (minichromosome maintenance complex component 5)
- DCN (decorin)
- BIRC5 (baculoviral IAP repeat containing 5)
- LMNB2 (lamin B2)
- MYBL2 (MYB proto-oncogene like 2)
- CCNA2 (cyclin A2)
- AUTS2 (activator of transcription and developmental regulator AUTS2)
- CENPF (centromere protein F)
- PRC1 (protein regulator of cytokinesis 1)
- CDK1 (cyclin dependent kinase 1)
- PRIM1 (DNA primase subunit 1)
- CCNF (cyclin F)
- TTK (TTK protein kinase)
- EPB41L2 (erythrocyte membrane protein band 4.1 like 2)
- POLE2 (DNA polymerase epsilon 2, accessory subunit)
- COL1A1 (collagen type I alpha 1 chain)
- RAD54B (RAD54 homolog B)
- KIF18B (kinesin family member 18B)
- CEP55 (centrosomal protein 55)
- DTL (denticleless E3 ubiquitin protein ligase adapter)
- SKP2 (S-phase kinase associated protein 2)
- ADH1B (alcohol dehydrogenase 1B (class I), beta polypeptide)
- SERPINE2 (serpin family E member 2)
- GINS1 (GINS complex subunit 1)
- KIF23 (kinesin family member 23)
- H4C3 (H4 clustered histone 3)
- LDHB (lactate dehydrogenase B)
- NEIL3 (nei like DNA glycosylase 3)
- NUSAP1 (nucleolar and spindle associated protein 1)
- RAD51AP1 (RAD51 associated protein 1)
- TACC3 (transforming acidic coiled-coil containing protein 3)
